CPC013 PC3 24H-BRD-K71670746-10.0
Homo sapiens, Enrichr library LINCS L1000 Chem Pert

Set type: genes differentially expressed after treatment with a drug or compound
Resource: https://clue.io/

Up-regulated or higher (25):
- ADH5 (alcohol dehydrogenase 5 (class III), chi polypeptide)
- BAX (BCL2 associated X, apoptosis regulator)
- BAZ2A (bromodomain adjacent to zinc finger domain 2A)
- BCR (BCR activator of RhoGEF and GTPase)
- C11orf71 (chromosome 11 open reading frame 71)
- CA5BP1 (carbonic anhydrase 5B pseudogene 1)
- CCL5 (C-C motif chemokine ligand 5)
- CDKN2A (cyclin dependent kinase inhibitor 2A)
- CDKN2D (cyclin dependent kinase inhibitor 2D)
- DNMT3L (DNA methyltransferase 3 like)
- ETV2 (ETS variant transcription factor 2)
- FUBP1 (far upstream element binding protein 1)
- GTSE1 (G2 and S-phase expressed 1)
- MAIP1 (matrix AAA peptidase interacting protein 1)
- NALF2 (NALCN channel auxiliary factor 2)
- NOP14-AS1 (NOP14 antisense RNA 1)
- NPHP4 (nephrocystin 4)
- NR0B1 (nuclear receptor subfamily 0 group B member 1)
- NR0B2 (nuclear receptor subfamily 0 group B member 2)
- POLD4 (DNA polymerase delta 4, accessory subunit)
- PTK2B (protein tyrosine kinase 2 beta)
- SLC27A3 (solute carrier family 27 member 3)
- SMYD3 (SET and MYND domain containing 3)
- SNCA (synuclein alpha)
- TMCC1 (transmembrane and coiled-coil domain family 1)

Down-regulated or lower (5):
ARHGAP26, ENPP4, FEZ2, GFI1B, BCL7A
